29d butylated hydroxyanisole
Rattus norvegicus, Enrichr library TG GATES 2020

Set type: genes differentially expressed in rat or human cells and tissues after a compound
Resource: https://toxico.nibiohn.go.jp/english/

Genes (207):
Ebna1bp2 Akr1b7 Efna5 Col1a1 Inava Lrtm2 Sat2 Gpam Ppp2r1b Egr1 Ripk4 Tfrc Aldh1l1 Fdft1 Ugt2b34l1 Nacc2 Acss2 Ca1 Cldn10 Bloc1s6 Zfhx3 Acat2 Tm7sf2 Asb5 Hmgcr
Akr7a3 Elovl6 Sema3c Rt1-ec2 Fgl2 Cyp26a1 Ggt1 Tet3 Slc16a1 C11h21orf91 Gstp1 Lect2 Neu2 Skil Sesn1 Ptgis Zcchc7 Cyfip2 Inhba Mvk Dennd1b Fan1 Tnfsf13 Dab1 Cib2
Zdhhc23 Chd1l Aldh1a1 Cyp51 Por Pnpla3 Ccnd1 Apoa4 Pter Nqo1 Grtp1 Xiap MUP8 Mup4l1 Ugt2b1 Pik3c3 Znrf3 Vnn1 Cxcl9 Cyp2u1 Tbl1xr1 Slc6a6 LOC134484068 Plxnb1 Tnfaip2
Ppp1r14a Ptprj Tifab Lox Pdk1 Lrp3 Cpt1a Gpatch4 Cep70 Obp3 Lepr Cystm1 Psat1 Dlgap1 Asns Cd14 Glyatl2 Cdc73 Aldh1a7 Nox4 Col6a3 Crem Cyp3a9 Creg1 Smad3
Mgat4b Acsf2 Ap1s2 Inmt Acsl5 H1f0 Phgdh Ca2 RT1-Db1 Dap Cimap1b Fam89a Foxn3 Cdh17 Sebox Hao2 Tmem144 Slc17a3 Tifa Fasn Reep6 Cd74 Dusp6 Homer1 Rb1
Ncam2 Rbp7 Npas2 Mt2 L3hypdh Cmya5 H2-q7-ps1 Mpzl2 Gsta3 Tmbim7 Mgst2 LOC100911506 Msi2 Adh1c Abcc3 Gnat3 Sqor Rexo4 Atg10 Csrnp1 Pdzph1 Rtn4rl2 Tmem79 Bckdk Me1
Lss Trim2 Abcg2 Crybg2 Vamp7 Stt3a Spin2b Mybl1 Gstt3 Cyb561 LOC501038 Slc22a8 Phtf1 Cyp1a1 Nim1k Crym LOC102554026 Rtn4rl1 Fdps Cyp2d4 Paqr9 Prlr Prtg Cisd2 Cep170
Sult2a6 Corin Akr1b15 Fcna Micu3 St8sia1 Slc13a5 Prkcb St6galnac4 Mab21l3 Lin7a Sri Zfp697 RT1-Da Hyal3 Insig2 Thrsp Hsd3b7 Stard13 Abhd2 Ephx1 Etv6 Lrig1 Tle3 Ltc4s
Cemip H6pd Psmb8 Sbspon RT1-Ba Hsd17b7 Slc44a4
